BRD-A19500257_geldanamycin_HS578T_3_h_3.33_um
Homo sapiens, Harmonizome dataset LINCS L1000 CMAP Signatures of Differentially Expressed Genes for Small Molecules

Set type: small molecule perturbation
Association: gene-small molecule associations by differential expression of gene following small molecule perturbation
Measurement: gene expression by L1000 assay

Increased expression (121):
1060P11.3, ACSL3, AKR1C1, ALDH2, ARHGEF2, ASNS, ATF3, ATF4, BAG3, BPIFA1, C3, C4BPA, CAPN6, CARS1, CBS, CCL20, CDC42EP3, CDK2AP2, CEBPG, CFB, CHAC1, CHORDC1, CHPT1, CKS2, COL2A1,
CRELD2, CRTC3, CTSH, CYP1B1, CYTIP, DCN, DDIT3, DDIT4, DEFB1, DNAJA1, DNAJB1, DNAJB2, DNAJB9, DYRK3, EFEMP1, EFNB2, EIF2AK3, EPAS1, FCMR, GDF15, GOT1, GPER1, HERPUD1, HLA-DQA1, HMOX1,
HSP90B1, HSPA1A, HSPA5, HSPA6, HSPA8, HSPE1, HSPH1, HYOU1, IER5, IFRD1, IGHD, IGHM, IGKC, IGKV3-20, IGKV4-1, IGL, IGLJ3, IGLV2-23, IGLV3-19, INHBE, IRS2, KAT6B, KRT7, LYN, MANF,
MAP1LC3B, MSLN, MSMB, NFIL3, NGRN, NR3C1, OSER1, PCK2, PMAIP1, POU2AF1, PPP1R15A, PSAT1, PSPH, RAD9A, RGS1, RGS2, RPS11, RSL1D1, S100P, SDF2L1, SERP1, SFTPA2, SFTPB, SGK1, SHMT2,
SLC1A4, SLC35B1, SLC38A1, SLC3A2, SLC43A3, SLC7A11, SLC7A5, SPATS2L, STC2, SYBU, THBS1, TMEM176A, TMEM176B, TRA2A, TRBC1, TRIB3, TSC22D3, TSPYL5, WARS1, XBP1, YBX3

Decreased expression (80):
ADD3 ADGRL2 AKR1B10 ALOX5AP AREG ASPH BEX1 BMP2 BST2 CCNF CD200 CEP15 CKB CLIC3 CRIP1 CRIP2 CSGALNACT1 CXADR CXCL14 CXCL8 DEPTOR DHCR24 DIRAS3 DUSP22 EEF1A2
ELANE ENPP2 ERLIN2 FHL1 FOSL1 FZD7 GAL GAS1 GRB14 GSTM3 HES1 HOXA5 ID4 IER3 KAZN KLK6 MAP3K5 MAP7 MARCKSL1 MGP MMP9 NFKBIA NID1 NID2 NOTCH2
NPTX2 NRN1 OLFM4 ORC1 PDGFD PI3 PIM1 PRAME PRTN3 QPCT RNH1 SERPINB9 SERPINE2 SFRP1 SKAP2 STAR STC1 STON1 TALDO1 TFF1 TGFBR3 TIPARP TM4SF1 TMEM158 TNC
TYRP1 VCAN VGLL4 WNT5A ZFP36L2
